Organism: Homo sapiens
Source: Enrichr library LINCS L1000 Chem Pert
Set type: genes differentially expressed after treatment with a drug or compound
Resource: https://clue.io/

Up-regulated or higher (153):
GCM2, HERC5, GNAT1, TAX1BP1, TRAPPC10, HK1, CALD1, KCNMA1, CDV3, FBXL6, PLA2G2E, COL1A1, IPPK, RNF34, ARF6, ADCY3, ETAA1, PLPBP, FUBP1, COX7A2, NSUN5, NR3C1, ADAR, CCL17, CAPN10,
PRAMEF11, OPRM1, ADD3, FN1, DUSP22, RHO, PCNX1, ERG28, COMT, WNT6, FAM184A, GPER1, FERMT2, GLRA3, IGHM, RABEPK, AK2, FH, EPOR, CCNA2, PRRC2C, PRG4, JCHAIN, TMT1A, MISP,
COCH, NRF1, DHX15, ZNF329, IL12A, ATP6V0E1, NUCB2, CALCRL, THRA, FADS1, SLC26A1, KAZALD1, IDUA, GAL, KHDRBS1, LOC100134713, ELP4, MACIR, TAF6, BMP3, ALPG, KLHL27, PRLH, OXSM, TCF12,
STK39, ANK2, GYS1, ALOX5AP, FZD9, KDM4A, CNTFR, KCNQ2, PPARG, INVS, PTPN13, COX8A, HS2ST1, EHD2, ALDH3A1, BABAM1, LOC440792, HSD17B11, CHIC2, PSMA7, FRS2, COL19A1, NTRK2, DNAJC16, C2CD5,
ARHGAP12, SPOCK3, GET1, HFE, DDB1, C2orf72, DNAJB2, CA3, STK10, EPHA3, CROCCP3, EDA, C9orf40, LIMK2, NVL, ADAP1, SASH3, KLK3, APOE, ABCB6, POU5F1P4, SCCPDH, EMP1, LOC440434, TBC1D31,
ASCL1, DENR, FOXM1, NRTN, TRIM13, NPAS2, IMPG1, COMMD4, AKR1D1, CCL19, BCAT2, SYTL2, RPAIN, WFDC8, GABPB1, ZSCAN32, NR1H2, TCP11L1, NOX1, ENPEP, INHBE, NRSN2, SDHAF3, HAUS5, LAMB4,
COX7B, DST, DCAF6

Down-regulated or lower (167):
AASS ABCA5 ABCG1 ABHD2 ACAT2 ACTL7B ADCY2 ADRA1A AGFG2 AGO2 AKT1 ANXA10 ANXA11 AP3D1 APC2 APOC2 APOOL ARID5B ARL4C ARRB2 ASF1A ASPH ASS1 ATF7IP ATG2B
ATG4B ATP2B2 BCLAF1 BIN1 BLZF1 BMAL1 BMP1 BTD BTN2A2 BZW1 C11orf71 C2 C8A CA5B CABIN1 CAPN10 CATSPERG CAV1 CBS CCDC59 CCL5 CCNF CD84 CDC42EP2 CDC73
CDKN2D CEACAM21 CFLAR CHI3L1 CHI3L2 CHMP6 CHRNA4 CLPB CLUL1 COBLL1 CPD CPS1 CSRP2 CTAG2 CTNND1 CTTN CYP21A2 CYP2A6 CYP2A7 DDX28 DDX5 DPP6 DRAM1 DSCC1 DTNA
EGFL6 EHMT1 EIF2B2 EIF2S2 EIF3M EIF4E2 EPB41L2 EPO ETV3 EVA1B EXT2 FBXO9 FGF5 FLNB FNBP1 FNDC4 FOXA2 FOXO1 FTCD GABRQ GBP1 GDF10 GFRA2 GORASP2 GPR63
GRAMD4 GRIA4 GRM2 GRN HADHA HFE HLA-B HLA-DMA HMGCS1 HSPG2 HTT IDH3G INSIG1 KCND3 KLHL21 LAMP5 LDAH LDB3 LHCGR LPGAT1 MCUR1 MICALL1 NFATC4 NIPSNAP2 NOP14-AS1
NOP16 NSFL1C NUSAP1 PCLAF PIGB PLSCR2 PLXDC1 PLXNA1 POP4 PRCP PRKACA PSMC4 PTPN1 RAB11B RAI14 REX1BD RFPL2 RGS2 RNASEH2A SH3BP5 SLC22A1 SLC29A1 SLC30A10 SLC38A6 SLC38A7
SLC5A6 SMNDC1 SSBP2 TBX19 TMEM109 TMEM242 TNIP1 TRAPPC14 TSKU UBE2L6 UBE3B UBE3C URI1 WNT6 XBP1 YJU2 ZMYM2

Gene list: CPC006 HA1E 24H-atorvastatin-10.0
